Organism: Homo sapiens
Source: CM4AI KOLF21J CRISPRi Gene Perturbation Atlas, Harmonizome

Up-regulated genes (252):
ABCA9, ABCB11, ABCC11, ADAD2, ADAMTSL3, ADAT3, ADGRE2, ADGRG4, ADIPOQ, AGPAT4, AIPL1, AKR1B15, ALAS2, ANKRD62, ANXA13, APOA5, AQP9, ARHGDIB, ASAH2, ATP2A1, ATP6V0D2, BCL9, BMP3, BTN1A1, C10orf67,
C11orf91, C9orf152, CABP7, CACNG3, CARD9, CATSPERQ, CCDC166, CCDC28A, CCL19, CCL27, CCN3, CCNK, CD248, CD53, CDON, CETP, CFI, CLEC6A, CLIC6, CNGB1, CNR2, COL19A1, COL9A1, COPZ2, COX8C,
CPSF4L, CT55, CTAGE4, CTF1, CTSG, CTSS, CTXND2, CX3CR1, CXCR5, CYP2E1, DBH, DBX1, DCAF4L1, DCHS2, DHFR, DIPK1C, DMRTC1, DNMT3L, DOC2A, DOK7, DPPA3, DRC11L, DRC3, DUSP8, DYNLT1,
ELOA2, EMC9, ENTPD8, EXPH5, F13B, FSCN2, GANAB, GATA6, GCA, GDF10, GFAP, GK3, GNG8, GNLY, GOLGA6A, GPAT2, GPBAR1, GPR50, GPR61, GYS2, H3C13, H3C3, HAS1, HCRT, HHLA2,
HLA-DQA1, HORMAD1, HPD, HRG, HRH1, HSD17B12, HSF4, HSFX3, HTR1B, HTR1E, IFNE, IHO1, IL10RA, IL13RA1, IL17RB, IL2RA, IL31RA, IRGQ, IRX1, IZUMO3, KCNE1, KCNE3, KCNJ1, KCNK3, KCNU1,
KIF18B, KRT86, LGALS2, LY6H, MINAR2, MMP3, MUC20, MYL10, MYOZ2, NDUFV3, NEU4, NEUROD4, NHLRC4, NKX6-1, NLRP14, NMUR1, NOTCH2NLB, NPC2, NPIPB9, NUTM2A, NXPE1, NXPE4, ODAPH, OIT3, OR13G1,
OR2A2, OR2I1, OR51B5, OR52N4, ORM1, OTP, OTULIN, OTX1, OXGR1, PAGE4, PARP3, PARVG, PAX3, PCDHAC2, PGM5, PIP, PJA1, PLA2G12B, PLAAT4, PLCB4, PLCD4, PMP2, PNMA6F, POTEJ, PPP1R3G,
PRB1, PRDM16, PRDM8, PRPH, PRR35, PTGER2, PTPN7, RCVRN, RETN, RFPL2, RFPL3, RIPK3, ROBO4, RPL14, RSPH4A, RTL9, RUFY4, S100A14, S100A5, SAXO5, SCGB1D4, SCRT1, SELP, SEMA3G, SERPINA11,
SERPINA7, SERPINB10, SERPINB8, SIM2, SIRPB2, SKOR1, SLC25A13, SLC25A41, SLC25A47, SLC2A7, SLC39A12, SLC40A1, SLIRP, SMIM22, SPATA32, SPATS1, SPMIP8, SRD5A2, ST18, STAP1, SYNE3, SYNGR1, SYT13, TAMALIN, TAOK3,
TAS2R46, TAX1BP3, TEKT5, TFPI, TIGIT, TJP1, TMEM156, TMEM212, TMEM225B, TMPRSS6, TNFRSF6B, TNFRSF9, TNR, TREML2, UGT1A1, VCX3B, VTCN1, VWA5B2, WNT10A, XCR1, XPR1, YPEL4, ZC2HC1B, ZNF43, ZNF726,
ZNG1F, ZUP1

Silenced gene: ARL5B
